SLC1A7
Homo sapiens, Enrichr library LINCS L1000 CRISPR KO Consensus Sigs

Set type: genes differentially expressed after knockdown, knockout, mutation or overexpression of the named gene
Resource: https://maayanlab.cloud/sigcom-lincs/#/Download

Up-regulated or higher (246):
CASP8, DNAJA3, NMD3, NPR3, MX2, BPIFA1, ECM1, TACSTD2, RIPK4, SLC38A2, MICB, GUCY1A1, TMSB15A, DKK1, PITX1, LAMB1, AMOTL2, RAD54B, NRIP3, EFEMP1, LBP, PPP1R3C, MAL, PDE10A, EIF5,
CD52, BAX, TNFSF10, PTGER4, MYL1, MECOM, SPRR3, IFI27, FCN3, MID1IP1, WASHC4, PSCA, NEBL, TXNDC9, RIDA, GPRC5A, SEMA5A, FABP6, ETS2, S100A10, MATN2, ANKRD28, LUM, PKIA, UPK3B,
SMPDL3A, MB, ENO3, CDKN1A, RGS4, TBX2, ANXA10, OLFML3, PSAP, DSG2, DEPP1, TFRC, STAC, FABP7, C7, CPS1, CYB5A, TBC1D9, FOXC1, OLFML2A, GNAS, FGA, TFPI, KYNU, PLAC8,
TNNT1, TNNC1, ABAT, TPD52L1, WWC1, GABRP, EGFL6, SS18, STK26, ADI1, EMP2, AOPEP, CARHSP1, AHR, CRISPLD2, CYP1B1, HACD3, ALOX5, ARAP2, CLU, CLEC7A, CXCL8, SERPINB4, CHPT1, KCNS3,
MYBPC1, IFI44L, FOXD1, IFIT3, L1CAM, HERC5, ISG15, VLDLR, CYP4B1, ADGRG6, MYO1B, TSPAN31, RHOBTB3, CD82, CSRP2, IFI44, PMAIP1, TGM2, MOXD1, NRP1, PIEZO2, ADAM10, RRAGD, NUSAP1, RTN2,
RBMS1, PPL, C4BPA, SCUBE2, SGK1, SNAI2, CTSH, SLC35E3, MITF, HTR2B, MYOT, BST2, GATA6, FOSL2, TTN, OPHN1, SPINK1, RND3, MME, TSPYL5, MCL1, GULP1, SCGB1A1, AZIN1, PARD3,
LAMP3, IFI16, ALDH1A3, YME1L1, CHI3L2, KRT19, ID1, SLC1A1, KRT13, DEFB1, IFIT1, NAMPT, CNPY3, ANGPT1, ADH1B, CRP, CYP2A6, SVIL, MBOAT7, TXNIP, LPL, IL6ST, FGG, SAMHD1, CCNG1,
HSPA1A, ARL6IP1, GNG11, BLNK, NXN, KCNJ15, MBP, MX1, TDO2, SFTPC, SLPI, PROM1, AP1S2, TMEM45A, FMO2, AQP3, VNN1, CYBA, TAGLN2, ABHD4, LTF, MFAP3L, DCN, DLC1, SRPX,
ARMCX1, NR2F2, CD55, NPY1R, MYOF, MSMB, CX3CR1, SAMD9, AOX1, CAP2, IFIT2, EVI2A, THBS1, DHRS2, PODXL, PLSCR1, PLLP, FGB, MAGEA3, MAGEA6, HLA-DQA1, SLN, GPR37, FRS2, EEF1A2,
PFDN4, TFPI2, GPM6B, KMO, HSPB8, CXCL12, GSTA1, ATF3, COQ8A, PLEKHA5, MEIS1, C6, FZD6, IL7R, VCAN, FAS, LY6E, DLD, ARPP19, ATP2B1, NOTCH2NLA

Down-regulated or lower (245):
ABCG1, ABHD14A, ADAMDEC1, AGAP1, AIM2, ALDH1A1, AMDHD2, ANGPT2, ANKRD10, AOC1, APOD, ARID1A, ARID4B, ARL4A, ASRGL1, ATN1, ATP1A1, ATP6V0E2, C1QA, C1QB, C1QTNF3, CAB39, CALML4, CALR, CAMK2N1,
CANT1, CAPN15, CASP10, CCDC92, CCL4, CCND2, CDC42BPB, CDC45, CDH17, CDK2AP2, CDK5RAP3, CDS2, CEACAM7, CEBPA, CHGA, CHI3L1, CHN2, CLCA1, CLTA, COL17A1, COL18A1, COL1A2, COL6A2, COL9A2, COMP,
COPS7A, CRIP1, CRYL1, CTSK, CTSZ, CXCL14, CXCL9, CYFIP2, CYP26B1, DCTN3, DEGS1, DGCR8, DHDDS, DHRS11, DPM3, DSC1, DSG1, E2F2, ECI2, EDN3, ELP1, ENO2, ENOPH1, FABP1, FAM131A,
FAM50A, FASN, FCGBP, FCGRT, FKBP9, FTO, GALNT1, GALNT10, GALNT11, GALNT6, GCG, GGCT, GMPPA, GNA11, GOLGA3, GOLGA8H, GOLIM4, GPD1L, GRHPR, GRIA2, HEPH, HMG20B, HNRNPL, HOXC10, HYOU1,
IFITM1, IGLL1, IL2RG, INSM1, ITM2A, KIF1B, KLK5, KPNA6, KRT14, KRT20, KRT81, LAMC2, LIMA1, LRRC19, LRRC59, MAP7D1, MAST4, MAZ, MCOLN1, MCTP2, MED24, MEP1A, MFAP5, MICAL2, MLEC,
MMP1, MMP3, MMP9, MS4A12, MS4A3, MSRA, MSX1, MT1E, MT1X, MTA1, MUC2, MYO1D, NDUFA9, NECTIN3, NEK3, NFKBIE, NINJ2, NKX2-2, NOVA1, NRN1, NSD2, NTRK2, NUCB1, NUDT4, NVL,
OGFOD3, OLFM4, PAK1, PARM1, PCCB, PCK1, PCNA, PCOLCE2, PCSK1N, PDGFD, PDLIM4, PER2, PHB2, PIP, PITPNC1, PJA1, PLAU, PLGRKT, POLR1D, POP5, POSTN, POU2AF1, PPA2, PPFIA1, PRPSAP1,
PTMS, PTPRA, PWWP3A, RABAC1, RCAN1, REG1A, REG1B, REG3A, RNASE1, RNF19B, RNF43, RPS4Y1, RSAD1, SAMM50, SATB2, SCGB1D2, SCGB2A1, SCGB2A2, SDC3, SDF2L1, SDHAF3, SFN, SI, SIRT3, SLC25A1,
SLC25A13, SLC25A14, SLC25A22, SLC26A3, SLC46A3, SLC7A1, SMTN, SNAP25, SOX9, SPINT2, SPOP, SPRR1B, STEAP1, STK32B, STT3A, SUSD6, SYT1, TACC1, TAPBPL, TBC1D16, TBX3, TCTA, TFF3, THYN1, TIMP3,
TIMP4, TLN1, TMEM135, TMEM176B, TNFRSF17, TNFRSF25, TPI1, TPSAB1, TPSB2, TRAF3, TRAPPC3, TXLNA, UAP1, UAP1L1, UGT2B17, USP12, VAMP1, VPS16, ZG16, ZMYM2
